Organism: Homo sapiens
Source: Harmonizome dataset LINCS L1000 CMAP Chemical Perturbation Consensus Signatures
Set type: small molecule perturbation
Association: gene-small molecule associations by differential expression of gene following small molecule perturbation
Measurement: gene expression by L1000 assay

Decreased expression (1):
CLTC

Gene set: dropropizine
